# LJP005 PC3 24H-PF-431396-1.11

Organism: Homo sapiens
Source: Enrichr library LINCS L1000 Chem Pert
Set type: genes differentially expressed after treatment with a drug or compound
Resource: https://clue.io/

Up-regulated or higher (39):
- S100A2 (S100 calcium binding protein A2)
- AUTS2 (activator of transcription and developmental regulator AUTS2)
- HSPB8 (heat shock protein family B (small) member 8)
- VCAN (versican)
- IFI16 (interferon gamma inducible protein 16)
- ISG15 (ISG15 ubiquitin like modifier)
- EHD3 (EH domain containing 3)
- MET (MET proto-oncogene, receptor tyrosine kinase)
- SEL1L3 (SEL1L family member 3)
- NTRK2 (neurotrophic receptor tyrosine kinase 2)
- GNG11 (G protein subunit gamma 11)
- PPP3CA (protein phosphatase 3 catalytic subunit alpha)
- SOX4 (SRY-box transcription factor 4)
- SATB1 (SATB homeobox 1)
- ADD3 (adducin 3)
- CAPN1 (calpain 1)
- FLRT3 (fibronectin leucine rich transmembrane protein 3)
- DSP (desmoplakin)
- KRT19 (keratin 19)
- AQP3 (aquaporin 3 (Gill blood group))
- KIAA0753 (KIAA0753)
- MID1 (midline 1)
- TM4SF1 (transmembrane 4 L six family member 1)
- ERAP2 (endoplasmic reticulum aminopeptidase 2)
- EDNRA (endothelin receptor type A)
- STC1 (stanniocalcin 1)
- PELI1 (pellino E3 ubiquitin protein ligase 1)
- BST2 (bone marrow stromal cell antigen 2)
- ADIRF (adipogenesis regulatory factor)
- LEPR (leptin receptor)
- PDLIM5 (PDZ and LIM domain 5)
- KRT15 (keratin 15)
- SLC1A1 (solute carrier family 1 member 1)
- ATP11B (ATPase phospholipid transporting 11B (putative))
- CHEK2 (checkpoint kinase 2)
- SRGN (serglycin)
- MECOM (MDS1 and EVI1 complex locus)
- NR3C1 (nuclear receptor subfamily 3 group C member 1)
- CASP7 (caspase 7)

Down-regulated or lower (17):
CA2, MT1F, CXCL10, IGHM, AMIGO2, CXCL9, IGKV4-1, CD44, MT1G, CAMK2N1, TXNDC9, PROM1, CDC20, CBR3, MT1E, RGCC, MT1X
